Organism: Homo sapiens
Source: Enrichr library RNAseq Automatic GEO Signatures Human
Set type: genes differentially expressed between conditions of a GEO RNA-seq study

Up-regulated or higher (250):
ABCA2, ABHD14A-ACY1, ABHD17C, AC008522.1, AC024937.6, AC073333.1, AC234582.1, AC234582.2, ADARB1, ADIRF, AHDC1, ALCAM, ARHGAP39, ARHGEF4, ATG9B, ATP2A3, ATP2C2, ATP8B1, BCAM, BCAS1, BCL3, BICDL1, BICDL2, BICRA, BRD3,
BRD4, C21orf58, C2orf81, C9orf152, CACFD1, CALML5, CAPN5, CASQ2, CBX6, CBX7, CCN1, CCN2, CDK2AP2, CEACAM5, CEACAM6, CEP170B, CFAP157, CHST12, CIDEB, CITED2, CITED4, CLIC3, CLMN, CMIP, COL4A2,
CPEB3, CPNE4, CRAT, CRTC1, CTAGE8, CTD-2192J16.17, CTD-2583A14.11, CUEDC1, CUX1, DHRS2, DIP2A, DLX3, DOCK6, DPYSL5, DUSP1, EBLN2, EGR1, EGR2, ELAPOR1, ELF3, ENTPD2, EPN3, EPPK1, ERBB2, ESAM,
ESPN, EVL, F8A3, FAM110A, FAM156B, FBRSL1, FBXL18, FGD3, FIBCD1, FLNB, FOS, FOSB, FTH1P8, GAL3ST4, GATA3, GDF1, GDF15, GDPD3, GLI4, GPC1, GRIN1, GSN, GUSBP2, H6PD, HBA2,
HCAR1, HCN2, HELZ2, HES1, IGDCC3, IGFBP5, ITGB4, JDP2, JUN, JUND, KAZALD1, KDM4B, KIAA0513, KIAA1549, KLF4, KLF6, KLK11, KNDC1, KRT8P47, LA16C-306E5.2, LFNG, LHPP, LRATD1, LRRC26, MAN1A1,
MAVS, MBD6, MED25, MEF2D, MGLL, MIR1199, MLXIP, MMP24OS, MPND, MPPED2, MROH1, MT-ATP8, MT-ND2, MTND1P23, MTND2P28, MUC1, MUC5B, MVP, MX1, MXD4, MYRIP, NEURL1B, NFIC, NOS1AP, NPDC1,
NPIPA7, NPIPB11, NPIPB5, NPIPB6, NPRL3, NR4A1, NUDT14, NUTM2A, OR2A20P, PACS1, PCBP3, PCDHGC3, PCSK1N, PLCD3, PLEC, PLEKHA6, PLLP, PNPLA2, POLD4, PPDPF, PPP1R13L, PREX1, PRODH, PRR15, PRR36,
PSD4, PTPN18, PTPRCAP, PTPRN2, RAB11B, RAB43, RASD1, REEP6, RGPD1, RGPD5, RGS12, RNF125, RNF208, RNPEPL1, RP11-1280N14.3, RP11-187C18.3, RP11-313P13.4, S100P, SASH1, SCAMP4, SECTM1, SELENBP1, SELENOP, SEPTIN5, SEZ6L2,
SF3A2, SH3BP2, SHANK2, SIAE, SIPA1L3, SLC22A23, SLC25A29, SLC2A10, SLC6A9, SLC9A2, SLX1A, SNX21, SRCIN1, SULT1A3, SUN2, SUSD2, SYT7, TAPBP, TBC1D3K, TECPR1, THSD4, TIPE1, TLCD4-RWDD3, TMC4, TMEM139,
TMEM238, TOM1L2, TPCN1, TRERF1, TROAP, UAP1L1, UBALD1, UCP2, UPK2, VIPR1, VPS9D1, WIPF2, YPEL3, ZBTB4, ZBTB42, ZBTB7A, ZC3H3, ZFP36, ZFPM1, ZNF177, ZNF296, ZNF385A, ZNF703, ZNF707, ZRSR2P1

Down-regulated or lower (250):
RP11-544O24.2, AC241377.1, PELO, SGCE, PJA1, DDX50, ABCE1, CYP24A1, PPID, RP11-603J24.9, RP11-577H5.5, LURAP1L, MEST, CDH26, TCIM, ZBTB45P1, POGLUT3, CTAGE4, BLMH, LTV1, H3P6, CAV1, CTD-2021K4.1, ULBP2, MSH2,
PUM3, FABP5P7, AP000580.1, DIO2, HNRNPA3P6, LDHB, GLP2R, URGCP-MRPS24, GCSH, KHK, KCNG3, CCT2, SLC25A5P5, AC009950.1, TNFRSF10A, COCH, DNAJA1, MET, FABP5, TGDS, PDCD10, CKS1BP3, NOC3L, RP11-73M18.2, SPTLC1P1,
RWDD4P2, DAMA-236L13.20, AC012314.6, SLITRK6, AC012314.3, ITGB6, PRDX3, SAAL1, PPIL4, ZSCAN32, AC009302.2, MFAP1, RP11-80H5.5, AD000091.3, AC012314.5, CHUK, GPRC5B, BTC, PPIL1, DCK, PRKD3, CCN5, B4GALNT1, ARL17A, POGLUT2,
AC007318.5, BIVM-ERCC5, AC019097.7, NBEA, BLOC1S5-TXNDC5, ACSS3, ANP32A, RRP15, COX6A1P2, PDSS1, ZNF92, PYGL, PPT2-EGFL8, RASGRP1, CD59, HMGN2P3, ZNF143, KIAA1586, UBASH3B, ACTR6, DSC2, SRP54, LHX1, PRPS1, RP11-134E15.2,
CNN3, POLE2, ZNF267, ARPIN-AP3S2, ITGB1P1, GTF2H2B, RP13-444K19.1, F2RL1, FAM111B, HSPA8P8, SLC16A1, DNA2, ADA, NPY1R, ANXA8L1, SULF1, RP11-665C16.9, MALRD1, PLOD2, GMNN, HMGB3P6, OBI1, RP11-146B14.1, KRT17, SINHCAF,
HMGN2P6, VAV3, BMP5, CH17-385C13.2, HMGB1P3, UTP14A, RP11-1012A1.4, SUV39H2, ZNF804A, GPATCH4, TFPI, QPRT, TAGLN, RPL7P1, EPDR1, AC012314.4, CTD-2116N17.1, RP11-1415C14.3, CUTC, CTC-360G5.8, ANXA8, AC083899.3, RP3-461F17.3, CXCL12, RPL17-C18orf32,
PSMC1P1, SNRPA1, AC243587.1, WDCP, ADORA1, HAT1, FDX1P1, AC012314.1, DNAJC12, WDR3, MAP10, AREG, GNRHR2P1, CEBPZ, MRPS31P4, BRINP3, TIGAR, RP11-234B24.6, GLIPR1, LACTB, SERPINE1, RRM1, PCDH17, SRP9P1, PCDHA13,
MYEOV, TFPI2, SLC18B1, FBXO17, FMC1-LUC7L2, UGT1A6, IRF8, DACH1, RP4-539M6.19, RP11-490G8.1, CENPQ, ROM1, AFAP1L2, CHN1, EIF2B3, MGP, EEF1E1, RP11-248C1.3, C1QL4, FBN2, KATNAL1, CCT8, PRH1-PRR4, CLDN1, IGSF1,
GS1-184P14.2, MNS1, ASPH, KYNU, MPHOSPH10, CDC6, RAB23, MMD, PCDHB8, MCM10, PEG10, FAM3C2P, PALLD, EPHB6, TRMT6, LDHAP7, LRP1B, CHURC1-FNTB, RFC4, PNP, AC012314.2, SSX2IP, NUDCD1, PRMT3, AJAP1,
HMGN2P5, SERPINB5, SENP3-EIF4A1, ORC3, HSPE1-MOB4, FSBP, SMARCA1, RP11-1035H13.3, RP11-651P23.4, MND1, RECQL, RP11-561B11.2, HSPE1P3, BRIX1, CTD-3074O7.11, DBR1, GUCY1B1, UBE2QL1, PLS3, SUCLA2P1, TRMT11, GEMIN2, ETV5, PADI3, CRABP2

Set: Straightforward Extraction High-Quality Glyoxal-Fixed GSE158177 2
Study: GSE158177
